GSE96093_1_v_0_abca1_mouse
Mus musculus (genes given as human orthologs), Harmonizome dataset RummaGEO Gene Perturbation Signatures

wt strain c57bl/6 liver /variation wildtype vs hsko strain c57bl/6 liver /variation abca1 deletion (RummaGEO, )

Study: GSE96093
Link: https://rummageo.com/term-search?q=GSE96093
Set type: gene perturbation
Association: gene-gene perturbation associations by differential expression of genes across RNA-seq samples from NCBI GEO
Measurement: gene expression by RNA-seq

Decreased expression (17):
UBE2H, LRRC4C, ADIPOQ, CACNG1, GLOD5, HMGCS1, GAS2L3, SC5D, HAO2, C8orf90, PCDHB2, IDH1, SNORC, LRRC14B, FAM171A1, LSMEM2, MROH2A
